# CPC005 A375 24H-triamcinolone diacetate-10.0

Organism: Homo sapiens
Source: Enrichr library LINCS L1000 Chem Pert
Set type: genes differentially expressed after treatment with a drug or compound
Resource: https://clue.io/

Up-regulated or higher (45):
ADCY9, ADH5, ANK2, APMAP, ARHGAP19, ARHGAP22, ARID5B, ASB4, ATP6V0E1, AXIN1, B3GALT1, BNC2, CDC14B, CDK10, CDV3, CEP85, CLN3, CYP1A2, ECEL1, ENPP1, ERLIN1, FBXL12, FKBP1A, GRWD1, HLA-DRA,
IFNA14, IFRD1, INF2, ING1, ITGA8, LOC440434, MBNL1, PCCB, PCM1, PHC1, PTMA, STK39, TMEM161A, TMEM230, TPI1, TRAPPC3, TRIB3, ZSCAN5A, ZSWIM1, ZWINT

Down-regulated or lower (30):
ADAMTS7 ADCK2 AIRIM AKT1 AP3S2 APOE APRT ASPH AURKA BCAN C6orf62 CCND1 CCR6 CDKN2D CYP2A7 DNPH1 GAPDH ITGB3 KAT7 KHDRBS3 LYRM1 MVB12B NOSIP NR0B1 NUP188
PNLIPRP2 PRY PTPN1 RMC1 ST3GAL6
